Organism: Homo sapiens
Source: Harmonizome dataset Tahoe Therapeutics Tahoe 100M Perturbation Atlas
Set type: drug perturbation
Association: gene-drug perturbation associations by differential expression of gene following drug perturbation
Measurement: gene expression by RNA-seq

Increased expression (100):
HSP90AA1 HSP90AB1 HSPD1 COL5A2 GAPDH LDHA UBC EEF2 MYOF SH3KBP1 RPS4X TXNRD1 RPL3 LOC112694756 ENO1 NPM1 DYNC1H1 GDA SERPINE2 CDH11 KYNU RPS6 BZW1 HSPA8 HNRNPA1
CLU CD109 PRKN GBE1 RAB3B PM20D1 HSPA1A SPTBN1 EZR NQO1 TPI1 ATP2B1 RPS23 BASP1 PDLIM5 ESYT2 AKAP13 PCBP2 ASPH TPM3 SFTPA2 SET SOX4 RGS2 KRT19
YBX3 GRAMD1B P3H2 COL8A1 MAP7 DGKD DPP10 ASTN2 SMOC1 MSN LGALS3 TGFBI FTH1 LRPPRC NR3C1 HSPH1 RACK1 RPLP0 PPP1R15A EEF1A1 S100A10 FTL SLC44A1 EIF4G2 TBXT
CALM1 ZEB2 RPL18 RPL39 TUSC3 PNRC1 CTNNA1 XRCC5 SLC39A8 LAMC1 ERRFI1 RPS27 RPL8 EPB41L3 VPS35 SCARA5 EEF1G MATR3 SOX9 APLP2 TOP2A PLK2 KTN1 ATRX RPL17-C18orf32

Decreased expression (100):
TPT1, CD55, HSPA5, EFNA5, HSP90B1, ZC3HAV1, PDE4D, PTMA, ADAMTS6, PCBP3, RPL37A, PLCB1, NALF1, PDE3A, RPL31, CDH13, RPS24, RBMS3, TMSB10, STC1, AUTS2, NDRG1, TM4SF1, ADGRD1, VCL,
DENND1A, VIM, PRELID2, MDM2, NCKAP5, RPL13A, MT2A, RPS25, RPS12, LIMCH1, COL4A5, RPL7A, RABGEF1, RBM39, EGR1, OGA, HLA-B, PNISR, NHS, RPLP2, NF1, RPL5, RPS29, ATP1B3, NUFIP2,
PDE10A, SOX6, CTNND2, IER3, OASL, ADGRB3, P4HB, WSB1, RPS13, BABAM2, SAR1A, RPS16, ELL2, GPC6, RAB1A, RIGI, OGDH, RPL9, MBD5, MARCHF1, SCN3A, HM13, AGAP1, IGF1R, RPL38,
RAP1B, SPAG9, PRRC2B, FLNB, SCD, FUS, IGFBP3, PUM2, DENND4A, ARHGEF10, ARHGAP5, PTPRM, MAML3, NFX1, ZCCHC7, CCDC6, ATP5MC2, GFPT1, RPL37, TAF1D, AEBP2, RTN1, CALR, EXOC4, DMTF1

Gene list: AZD2858_NCI-H460
AZD2858 perturbation in NCI-H460 cell line (Tahoe Therapeutics)
